RRP9
Homo sapiens, CM4AI KOLF21J CRISPRi Gene Perturbation Atlas, Harmonizome

Up-regulated genes (710):
ZNF709, PPOX, NOTCH2NLC, TICAM1, GTPBP4, RANGRF, ELFN2, IL11RA, IER3, RNF139, TMEM25, MYO5B, FABP7, BMP2, IRAK3, KIF21A, RAB11A, EEIG1, SLC15A3, TJP1, ZNF821, UNC119B, CPLX1, ZNF292, SAXO2,
HNMT, CREB3L2, HYAL1, SBNO2, SYNDIG1, PPP1R15A, SOCS7, PYCR1, ASB12, KLKB1, SRCAP, PDGFRA, GPD1L, NOL4, TAF1D, CDC42EP2, BEX5, MAN2C1, PLPP5, SLC12A6, SGK1, TNFAIP8, FZD5, POLR2L, KLF8,
TESMIN, GPSM1, ZNF331, MEP1B, FBXW4, SOX6, TGFBR3L, RGS2, NECAB3, XRCC6, IL6ST, ATF6B, H2AC13, ZCCHC8, SFN, GOLGA2, PRMT6, PTRH1, YAP1, PARP9, TNN, DCHS2, TRABD2B, COMMD7, NAT9,
TBC1D8, C2CD5, STRIP2, PLPP6, SYNM, KLHL34, MNT, ORC3, DUSP1, PLOD1, VGLL3, TMSB15B, GPRIN3, ZNF653, TSPOAP1, PLPPR4, NOL3, H1-1, LZTFL1, PIGH, RARG, CD302, SMCO4, COL9A2, HYDIN,
WDSUB1, FYTTD1, CHGA, FETUB, DPYSL2, KLK6, PRIM2, EXTL2, PLXNA3, TBXA2R, AP1M1, ADAMTS9, ADCY7, CDH23, HERC2, EIF3J, SPDYE10, FGD6, TIMM22, ZNF669, PRKACB, ZUP1, PCDH15, PTPN11, LEPR,
TNFRSF11A, HMOX1, CFAP210, CCDC9, SLC2A4, SGMS1, PPP1R42, ZBTB37, C6orf136, UBE2Z, ERAL1, NGB, KMT2A, SRR, ZNF7, IQGAP3, AQP3, RANBP17, HARBI1, FUT8, CDHR1, SHISAL1, ELAPOR1, PABPC4, COCH,
DCAF4, H2BC18, FBXO31, ELP5, VIL1, C4orf33, NKX1-2, TCEAL3, CCDC178, TMEM259, ADGRG5, MEAK7, ZFP28, TRIM54, ENTREP3, TTC7B, PLK3, KIAA0319L, UMPS, RPS6KL1, TMEM9B, GASK1A, MBNL2, PECR, GABRB3,
DCAF12, FES, BMPER, NPIPB4, DKC1, ZNF138, TOLLIP, PRIMPOL, TMEM229A, MRPS10, TEPSIN, PEX12, RCOR2, LIPI, USH2A, C9orf153, TIMP2, SLC15A2, ANKAR, SPSB1, TARBP1, PRKAB1, SLC44A4, GHR, GALR1,
MAEA, PPP1R3B, DNAL4, NAP1L2, FGF18, MBD6, TLR5, LIMCH1, SLFNL1, PAOX, STK32A, NPIPB6, NEK5, APMAP, ANKRD33B, SRPX, NUAK2, H2BC11, PAWR, CCDC181, FSBP, NBPF11, OPN1SW, GCH1, TRAPPC8,
MFSD6, CSE1L, GOT2, NDEL1, RHOH, FBXO32, NUP58, CNDP1, HEXIM1, HIC2, PROCR, SELENON, ZNF182, NUP210L, SLC7A5, CHD1L, MTIF2, NAALADL1, PGF, CPA6, SPMIP6, ME3, FGF14, THAP5, ZNF534,
KIAA0753, TTC39A, SPATA1, HSD17B11, DKK2, PLXND1, NSMCE1, L3MBTL4, FLYWCH1, POLM, LPP, VDAC1, NAGK, MTFR2, ARMCX6, OTX2, SLC41A1, ITPR3, SIRT4, HAPLN1, ZBTB7B, MED10, ABCB5, ATP6V0A2, RHOD,
C5orf47, SPINT4, UBA7, CASR, ADGRA2, UCP2, FOXO4, FST, PCDH19, ZNF146, C5AR2, NRSN2, ATAD1, C19orf85, TP63, GCNT1, CCDC80, TRHDE, OCA2, TBC1D17, SLC37A4, SRXN1, NIT2, SWAP70, CATSPERG,
CDH9, CLDN1, CCDC192, RPLP0, GMPR, ATOSB, DIO2, GRIA1, RGN, SHLD3, GDI1, POLRMT, WLS, ARGFX, ZNF607, MAP3K15, SLC4A8, WDR45, PGBD1, CFAP73, XPO4, DCDC1, TRO, PDP2, PCDHA10,
ARMCX4, SCYL3, TKFC, NCCRP1, UBE2E2, RETREG1, ZNF574, KCTD14, TROAP, CFAP161, CLDN19, RBPMS, TWIST2, COL27A1, PMEPA1, OMG, NCR1, CRKL, EGFR, ZNF624, ZNF608, PPP1R1B, SAXO4, PNPLA1, TSPAN3,
UBE2K, CDHR4, SARDH, GTSF1, ABCB9, OR2H2, EIF3B, KLHL21, BBS2, NUDT16, TTC17, POFUT4, PTGER3, TMPRSS9, IARS1, MARS2, EMP3, DNAJA2, RNF17, SATB2, RPA2, SMAD6, KLK13, ANKHD1, CYP39A1,
ANLN, PMP22, GLCE, GALNT8, ZNF526, GRIN3B, DHODH, ANGPTL1, MRPS31, ZNF764, LRPAP1, RFESD, CLBA1, DDHD2, TRAK2, TAPT1, NPTXR, LHX4, RFC4, ADGRB2, TSEN2, CUL5, PEX39, RNF128, PSMC1,
MTR, CDK20, PCYOX1, BAG3, SHPRH, FBXO36, CCDC144A, CEP120, SUN2, CCR9, MMGT1, MRPL35, VWA5B1, OTOP2, UBLCP1, SNX24, MYCL, SH3RF3, GFPT2, C2CD4D, MFSD12, TUBA3D, KBTBD8, OXSR1, ZNF568,
KCTD16, PACSIN2, ZNF530, CACNA1H, RBM26, TINAGL1, ZNF264, HCFC2, MINDY1, TMC8, JAM2, GNPTG, GALM, KCNIP3, POLR3D, ELAVL3, PNMA8B, DFFB, FYCO1, RBMS1, MACROH2A2, ZNF230, ZKSCAN4, KLHL24, DHX40,
ZNF836, SRSF1, ZNFX1, ZBTB25, HERPUD2, CD74, SYNJ1, CHTF8, ZNF619, CRISPLD2, RFXAP, REC114, AFAP1L1, WDR13, KCNIP4, C9orf43, UTF1, RNF32, TBC1D23, DGKA, PHEX, AGER, EXOC2, SLFN14, SCML1,
DIPK1A, DRAM1, SMCO2, RBBP6, SRI, SLC7A10, C19orf33, ZNF614, CCDC138, PLPP7, RUMY4, KLC4, IRF3, F8, MLX, TTC33, CXCL6, SMAD1, FASN, SKA2, SIDT2, SOX11, NPRL3, LINGO2, VPS37B,
DACT1, FA2H, ZNF30, ESRRB, RDH13, NFKBID, HSF5, BGLAP, OIT3, SPIN4, DEAF1, CDH18, CA9, PPP1R12B, PRH1-TAS2R14, CDH13, MEMO1, P3H3, ANKRD18B, OXTR, SCN4A, TENM1, RABGGTA, VARS1, SYCE1L,
NAB2, GRK2, CYP19A1, APOBEC3B, SLC6A18, NBPF10, TBC1D1, FAM78A, LYPLAL1, CDADC1, ZNG1A, KLK14, CSNK1A1, BLZF1, ZNF675, GABPB2, IPO8, GNG4, STK24, AKAP19, ACKR4, PARD6A, RHBDF1, UBL5, SPATA21,
SPINK8, IGSF1, DNALI1, DAB1, TMOD1, ZNF674, SNUPN, NRARP, WDR53, NUCB1, SIN3B, CENPVL3, SDF2L1, MEGF11, TCP11L1, MRAS, PLAAT1, TMEM150C, GLRA2, RNF115, PIGT, P2RY12, CFAP251, EVC2, ERAS,
ARHGDIG, RGS14, SIGLEC15, WDR83, ZNF10, CRYZL2P-SEC16B, GMNN, CAT, RUNX2, PCYT1B, TMEM190, NAGPA, AHCYL2, FZR1, HS3ST1, SMIM24, COX6B1, ENOX2, NBPF26, GABRQ, NAPB, NCBP2AS2, PCNX2, RAPGEF3, CORO6,
SORCS2, ADAMTS14, OSGIN2, DPF2, TSC22D4, SEPTIN9, SNCG, USE1, POLR3H, ADARB1, C19orf81, FRMD5, C17orf113, MCM2, ABCD1, EIF4E3, CCDC200, SPRED1, C14orf119, ENTPD6, FAM110A, ZNF860, MND1, KCTD18, EIF2D,
NUP54, UTP25, FMC1, LRRK2, FHIT, GPC6, CES2, ZNF18, SETD4, RPAP2, C1orf167, ATP12A, POLE2, PPFIBP2, SACK1A, UBA5, KIFBP, ZNF415, FRRS1, YBX1, TOM1L1, HTR7, TMCC3, RALBP1, VAMP7,
NAPRT, RAB39A, CSRP1, TMT1A, KANSL2, SEMA4A, XKR3, SNAI3, LMF1, SMIM45, PPP1R16A, USP30, TRIP12, DEDD2, THAP6, GNB1, TCF7L1, CCS, FSTL5, IQSEC2, NECAB1, IRAK4, GPR78, FAM169A, SUV39H2,
SLC46A3, LMBRD2, ZNF701, SLC17A5, H3C2, RAB4A, C1orf198, CECR2, ISCA2, RRN3, LRTM1, SLC27A2, USHBP1, TENM4, GDAP1L1, ABL2, MAPKAPK5, KLRD1, RIMS2, ARHGEF33, SULT4A1, ANXA8, MRPL39, MCOLN3, IRAK1,
ALG1, ADHFE1, FAM3A, TIFA, MAFB, REEP2, TNXB, ADCY1, GLRB, ATP6V1E2
